Gene set: LJP005 HA1E 24H-TGX-221-10
Species: Homo sapiens
Database: Enrichr library LINCS L1000 Chem Pert
Set type: genes differentially expressed after treatment with a drug or compound
Resource: https://clue.io/

Up-regulated or higher (27):
MT1G, LGALS4, IFITM1, MGP, SLC2A10, ALDH3A2, BCL6, PDGFD, KYNU, VAT1, CHI3L1, PLSCR1, GALC, IL33, TXNIP, PAPSS2, PAWR, ABCA1, AXIN1, IFI27, MT1X, TMX4, COL3A1, FBP1, CYP3A5,
ECHDC3, HNMT

Down-regulated or lower (28):
- CALB1 (calbindin 1)
- CCL2 (C-C motif chemokine ligand 2)
- CLDN4 (claudin 4)
- CXCL8 (C-X-C motif chemokine ligand 8)
- EDEM1 (ER degradation enhancing alpha-mannosidase like protein 1)
- EEF1A2 (eukaryotic translation elongation factor 1 alpha 2)
- FAM30A (family with sequence similarity 30 member A)
- FOSB (FosB proto-oncogene, AP-1 transcription factor subunit)
- GNAS (GNAS complex locus)
- HLA-DQA1 (major histocompatibility complex, class II, DQ alpha 1)
- HLA-DQB1 (major histocompatibility complex, class II, DQ beta 1)
- HSPH1 (heat shock protein family H (Hsp110) member 1)
- ICAM1 (intercellular adhesion molecule 1)
- IGFBP3 (insulin like growth factor binding protein 3)
- IGHD (immunoglobulin heavy constant delta)
- IGHM (immunoglobulin heavy constant mu)
- IGKC (immunoglobulin kappa constant)
- IGKV1-5 (immunoglobulin kappa variable 1-5)
- IGLV2-23 (immunoglobulin lambda variable 2-23)
- LOC100505650
- MAF (MAF bZIP transcription factor)
- MAP7 (microtubule associated protein 7)
- NFKBIA (NFKB inhibitor alpha)
- ODC1 (ornithine decarboxylase 1)
- SDC1 (syndecan 1)
- SRRM2 (serine/arginine repetitive matrix 2)
- TCF4 (transcription factor 4)
- TNFAIP3 (TNF alpha induced protein 3)
